GALR2 GALANIN
Homo sapiens, Enrichr library LINCS L1000 Chem Pert Consensus Sigs

Set type: genes differentially expressed after treatment with a drug or compound
Resource: https://maayanlab.cloud/sigcom-lincs/#/Download

Up-regulated or higher (246):
AQP9, CCL2, HYOU1, ANPEP, FCN1, TUBB2A, ATF3, DAXX, PLA2G7, FERMT2, NUDT9, GYG2, DAPK1, ADH1B, JAM3, ACTG2, COL18A1, IER3, NMT2, GNA11, CLIC2, ALCAM, CXCL10, GLDC, NR4A1,
PFKL, GAS7, MMP10, PTTG1IP, CD200, TMEM164, CCL20, FLNA, B4GALT5, GSTM3, ZW10, PIP5K1B, OGN, LIPG, MARCKSL1, GUCY1B1, DKK1, ZFP36, PLPP3, RPN2, HSD11B1, CTSC, FKBP1B, TRPV2, COL21A1,
BUD23, CANT1, FAM107A, YTHDF1, KCNJ2, BTG3, EMCN, TCF4, CYP4B1, HLA-DMB, AK4, FABP4, AREG, ANXA3, SLC25A13, ZBTB18, ADAMTS1, COL14A1, TNC, TFPI2, PID1, ALDH1A2, RPS4Y1, GALNT6, PFN1,
EPB41L3, LGR5, BASP1, G0S2, CD36, FSD1, PRKCB, IARS2, NID1, REXO2, PTGER4, CD99, STC1, APOC3, FABP1, NFKBIA, FIS1, VNN1, SCGB2A2, GPM6A, CYP1B1, PTGS2, FASN, CXCL8, MED1,
ABHD6, EDNRA, ITM2A, CASP10, APOA1, SOX9, RBP4, CCL8, EGR1, COLEC12, CXCL2, CHI3L1, IGSF6, CLEC10A, CXCL5, REG3A, EGR3, USP7, CAPN3, SLC39A8, CX3CL1, AP1S2, UBE2G2, CLEC4A, SLC37A4,
PSMD1, ERBB4, CAMK2N1, ARG1, BIRC3, PLXNC1, LY6H, HMGB2, CAV2, FAM171A1, CYP51A1, MFHAS1, AADAC, APOD, PRPF4, ACOT7, TSPAN8, EGR4, PTGDS, LRRC17, OPN3, RDH11, KCNK1, CXCL3, RARRES1,
IL6, FOSB, COL5A2, CD69, YWHAB, SFRP1, EDN1, SLC27A3, CLCA2, GNAL, PMM2, SCGB1D2, MAP3K8, IL33, CYP3A5, MFNG, LGALS4, CCNB1, F2RL1, F13A1, EFNB2, IL1R1, CDO1, IL32, EZR,
HBEGF, PCK1, GUCY1A1, TNFAIP6, ACKR1, DPT, CPVL, CXADR, NME4, TMC5, PLA1A, MGAM, STEAP1, NTS, MAFF, MMP9, PIN1, FHL1, PALLD, CSGALNACT1, TCTA, S100A8, SPRY1, GSTT1, IQGAP2,
LGALS2, AKAP12, GNAQ, CXCL1, NID2, ALDH2, GPM6B, KLF2, CSTB, PROM1, CALML4, ACE2, ZNF423, PRDX1, ALDH1A1, ACTN1, PLAC8, FDX1, TMSB15A, IGHMBP2, FAM3C, ODC1, TOX3, PLA2G2A, P2RY14,
CILP, EGR2, ALDOB, SRPX, APOB, MEOX1, AXIN1, COCH, DNTT, NSDHL, IDO1, PLIN1, SRC, RAB31, C3, OLFM4, C7, FXYD6, LIF, TENM3, FOS

Down-regulated or lower (245):
BEX3, CRABP2, ZNF451, MUC5B, STAU2, NAT1, CHKA, PXN, RAD51, ELF5, TXNIP, RHOD, MYBL1, MAGEA12, PPP2R5C, MGMT, TIMM17B, UNC50, RGCC, DNAJC12, CCDC92, NEBL, CFLAR, CRABP1, PFDN5,
CDKN2A, CA12, CHGB, CX3CR1, ATN1, HSPA1A, YTHDC2, COG2, POU2AF1, SPRR3, VSNL1, DNAJC15, CXCL12, TRIM29, CD9, C2CD5, SFTPB, FOLR1, GNPAT, TOB1, CD320, SERPINB5, RHOF, ALDH3B1, TNNT1,
ADIRF, SPATA20, SCNN1A, SMARCD3, CAVIN3, TRAF5, MED13L, NUP133, NMRK1, HSPA6, SMAD6, LIMCH1, NAXD, PLXNA2, PGBD5, TNS3, DDIT3, TXNDC9, IFIT1, NOTCH2, COPS7A, POP5, FSCN1, OBSL1, SLC35A2,
RANBP9, GOLPH3L, MOCOS, IFI27, SFTPA2, SLITRK5, RHOBTB2, ZFAND1, SH3GLB1, EEIG1, MAGEA3, S100A14, BST2, MRFAP1L1, SLC1A4, HS2ST1, SLC38A2, LAPTM5, PHACTR2, GPX7, KLK6, TRPS1, LACTB2, ARHGEF3, NEU1,
KRAS, S100P, KRT15, EML2, INPPL1, UPF3A, HAMP, DDB2, PDLIM2, S100A11, FXYD3, SH3BGRL, UPP1, JADE2, SPINK5, SLPI, USP6NL, SMYD2, PKP1, CSTA, IRX5, MAMLD1, XCL1, KIAA0753, PKN2,
LUM, AQP3, TACSTD2, KRT14, PPM1H, ZFAND6, PITX1, RBM34, FOXJ3, APOBEC3B, SIAH2, GRIA2, ASNS, MAGEA6, VPS13C, KIF5C, PODXL, POSTN, KLK10, ECM1, MBNL2, TMEM267, OSBPL8, TBCE, MAP7,
SORBS2, KRT19, KRT7, SPRR2B, ITPR2, PKP3, STAR, PTER, BGN, CCDC91, PRKACB, PCSK1, GALNT1, CEMIP, GPKOW, CTTN, SMYD3, NOTCH2NLA, SEL1L3, MB, ID3, RNASET2, NOL3, BMI1, PCSK1N,
IGFBP6, PHKA1, SEC24B, USP33, ZBED2, PLEKHB1, XPOT, KRT6B, FKBP10, ITGB3BP, SLC24A1, ADAT1, SMARCA2, BPIFA1, DNAJC1, LSM6, CRCT1, NIT1, UGDH, EIF5B, KRT13, SPRR1A, TCF12, GTPBP8, OSBPL10,
DNM1L, SCEL, SCG5, SECISBP2L, ADGRE5, COMMD3, INTS13, CIRBP, NR2C1, CTNND1, STK39, CXCL13, HECA, CAPRIN2, RNF115, ENAH, COL9A3, GMFG, COX7A2L, PQBP1, ERGIC2, KRCC1, LTBP1, GPRC5A, FANCL,
PERP, ERCC1, NMD3, MAOA, SP140L, SSH3, TRIB3, KCTD3, PFDN2, FNDC3A, HTATIP2, CRIP1, ICA1, MYO6, BCAT2, MED21, SFN, KCNK3, WNK1, NPY1R
